BRD-A90451247_KU-60019_HA1E_24_h_10_um
Homo sapiens, Harmonizome dataset LINCS L1000 CMAP Signatures of Differentially Expressed Genes for Small Molecules

Set type: small molecule perturbation
Association: gene-small molecule associations by differential expression of gene following small molecule perturbation
Measurement: gene expression by L1000 assay

Increased expression (106):
CYBRD1, PTGIS, ALAS1, KLHDC2, AKAP13, GRK5, ID1, WFDC1, MDM2, CLEC2B, 1060P11.3, MBP, CPA3, JUN, FBLN1, SCG2, TRAPPC6A, IFIT1, A2M, GDF15, KLF9, GATA6, POSTN, SCARB2, PAMR1,
DDR1, BMP7, STC1, EPAS1, TGFB3, NID1, PBX1, CORO1A, CDKN1A, ARG1, DDX60, GALC, WIPI1, ZSCAN18, THBS2, CELF2, IFI6, ITGA4, IDE, ASMTL, FEZ1, SLC7A8, ACKR3, OLFM4, BPTF,
CXADR, PERP, COL1A2, RSAD2, GSN, WSB1, FRS2, PLPP3, PLAC8, LTBP1, STAT1, ZFAND5, CDH11, LAMP3, IL1R1, ABCA1, MFAP5, FZD1, ASPN, FHL1, SULF1, CHI3L1, TM9SF3, MX1, NFATC3,
HES1, TUG1, FRZB, RGS1, PRG2, LAMA2, ISG15, BMP2, CEBPD, PCP4, IL1B, AAMDC, IL6ST, CHAC1, CAMK2N1, CXCR4, JAG1, GASK1B, IFI44L, ZFP36, DCAF7, STON1, HERC6, PSPH, TPBG,
PTPRC, IRF9, SPINT2, FGFR3, GPNMB, BAD

Decreased expression (49):
TGFBI, XBP1, PDZK1IP1, TSPAN7, GALNT14, HLA-DQA1, S100A2, STC2, UAP1, CCL18, PIP, CCL2, PRAME, MOK, KDELR3, MICAL2, HBB, VCAM1, PKM, ITGAV, SACS, SERPINI1, UGT2B28, TSPAN13, KRT17,
KRT7, TCN1, S100A8, SERPINA1, ALCAM, DNAJA3, CCDC92, CD59, CYTL1, TM4SF1, AMIGO2, PRKD3, SDC4, PYCR1, PRPF4, ELK3, NRN1, RCN1, CXCL5, GLIPR1, SFRP1, VDAC1, CYB5A, QPCT
